Organism: Homo sapiens
Source: Enrichr library Sciplex Drug Perturbation Signatures 2025
Set type: genes differentially expressed after treatment with a drug or compound
Resource: https://jaspar.elixir.no/

Up-regulated or higher (500):
AARS1, ABCC3, ABCC4, ABLIM1, ACSL4, ACYP2, ADAM17, AEBP2, AGFG1, AGO3, AGO4, AKAP10, AKT3, ALCAM, ALDH2, ALDH3A2, ALPK2, ANK3, ANKFY1, ANKRD17, ANKS3, AP2A2, AP3D1, APP, APPBP2,
ARF4, ARFGEF1, ARHGAP26, ARHGAP42, ARHGAP5, ARHGEF12, ARHGEF28, ARL15, ARL5B, ARPC2, ARSD, ASAP1, ASH1L, ATG14, ATG5, ATP11A, ATP1B1, ATP2A2, ATP5MC2, ATP9A, ATXN1, ATXN10, ATXN2, ATXN7, BAZ2B,
BCAS1, BCAS3, BEND7, BICDL1, BMPR1B, BMPR2, BRAF, BRD10, C2CD5, CACNA1D, CADM2, CAMK2D, CAMSAP2, CANX, CASP9, CATSPER2, CCAR1, CCDC125, CD55, CDC42SE2, CDR2, CEACAM1, CEMIP, CEP95, CFAP36,
CFDP1, CHGB, CHKA, CLIP2, CLMN, CLOCK, CNKSR3, CNNM1, CNNM2, CNTN1, CNTNAP3, COA1, COG5, COL4A3, COL4A4, CP, CREM, CSTPP1, CTSA, CTSL, CTSS, CUX1, CXADR, CYB5B, CYP24A1,
CYRIB, CYTH3, D2HGDH, DCAF10, DCAF7, DCP1A, DDAH1, DDX54, DGKG, DHCR7, DHX15, DHX40, DIP2C, DNAAF9, DNAJC22, DNM2, DNM3, DSCAML1, DTNB, EARS2, EGLN1, EGR1, EHBP1, EHMT1, EIF4EBP2,
ELMO1, ENOSF1, EPB41, EPHX1, EPS8, ERC2, ERCC1, ERMP1, ERRFI1, ESYT2, ETF1, ETFA, ETNK1, EVI5, EXOC6, EXOC6B, FAM107B, FAM13B, FAM168B, FAM177A1, FBXL20, FBXO17, FBXW7, FCGBP, FEZ2,
FGF13, FGL1, FHIT, FHL2, FILIP1, FMNL2, FN1, FNBP4, FOSL1, FRMD3, G3BP1, GABARAPL1, GABPB1, GALM, GAPVD1, GARRE1, GCLC, GCN1, GCNT3, GEN1, GFPT1, GLS2, GLYR1, GNE, GOLGB1,
GOSR1, GPATCH2L, GPCPD1, GPRC5A, GPX2, GRAMD1A, GSAP, GULP1, HEATR5A, HEATR5B, HECTD1, HGD, HGSNAT, HIF1A, HIP1, HIPK2, HLCS, HLTF, HNRNPC, HOMER2, HSPA9, IDI1, IER3, IGF2BP2, IKBKB,
IMMT, INPP5B, INVS, IPO7, IQGAP2, ISG20, ITCH, ITFG1, ITGAV, ITGB4, ITGB5, ITM2C, JOSD1, JUP, KANK1, KCNK5, KIF16B, KIF1B, KIFC3, KIZ, KLF6, KLHL24, KLHL5, LATS1, LDLRAD4,
LGMN, LGSN, LIMA1, LITAF, LMBR1, LRMDA, LRP5, LRRC23, LRRC58, LRRFIP1, LRRK2, LTBR, MACROD2, MAML2, MAP4K5, MAP7, MAPK14, MAPK8, MBNL1, MBTD1, MDM2, METTL8, MFSD12, MGAT5, MIB1,
MICU1, MICU2, MIDEAS, MKLN1, MLF1, MLPH, MMAB, MORF4L2, MRPS25, MTHFD1L, MTUS1, MUC5B, MYO6, NAV1, NBEA, NBEAL1, NDFIP1, NDUFS5, NEBL, NECTIN2, NEDD4, NEMF, NFE2L2, NFIA, NNMT,
NOSTRIN, NPM1, NR1D2, NR1H2, NR3C1, NR4A1, NR4A2, NR4A3, NR6A1, NRG1, NSD3, NUFIP2, NUMB, NUP107, NUP54, NUP88, ODR4, OGA, OPHN1, OSBPL10, P2RX4, PACS1, PAIP2, PAPPA, PAQR5,
PARD6B, PARM1, PARP14, PATJ, PCDHB16, PCED1B, PCNX1, PDE7A, PDK4, PDXK, PER2, PGAP1, PHF14, PHF21A, PHLPP1, PIGL, PIK3CA, PIP5K1A, PITPNA, PLA2G4A, PLCB1, PLCB4, PLCL2, PLD3, PLPP1,
PLPP3, PON2, PPARG, PPHLN1, PPM1A, PPP4R3A, PPP6R2, PREPL, PRKACB, PRKCSH, PRKN, PRPF3, PRTG, PSEN1, PSME3IP1, PSME4, PTEN, PTGR1, PTPN21, PTPN4, PTPRJ, PTPRM, PUM2, PUS1, R3HCC1L,
RAB11FIP1, RAB11FIP3, RAB2A, RALGAPA1, RAP1B, RAPH1, RARRES1, RBM20, RBM39, RBM47, RBPMS, RC3H1, RDH10, RERE, RFX2, RHOBTB1, RHOBTB3, RHPN2, RICTOR, RIN2, RIOK3, RMND5A, RNASEH1, RND3, RNF121,
RNF130, RNF145, RNF19A, RNF213, RNF38, RPL27A, RPS16, RPS18, RPS6KA3, SAMD12, SDCCAG8, SDK2, SEC23IP, SEC24B, SERGEF, SERINC5, SETBP1, SF1, SH2D4A, SH3PXD2A, SH3RF2, SHLD1, SHTN1, SIMC1, SKIL,
SLC1A5, SLC23A1, SLC25A21, SLC25A43, SLC2A3, SLC39A14, SLC7A11, SMAD2, SMG5, SMG7, SMIM14, SMOC1, SNTB2, SNX6, SOS1, SPAG9, SPATA7, SPECC1, SQSTM1, SREBF2, SRGAP2, SRSF4, SSH1, ST8SIA4, STK17A,
STXBP5, SUCO, SYAP1, SYT1, TACC1, TACC2, TAF2, TAMM41, TAOK3, TBC1D5, TBC1D8, TCF25, TENT2, TET2, TFPI, TGIF1, THSD4, THSD7A, TIGAR, TIPARP, TM4SF20, TMC5, TMEM120B, TMEM263, TMEM41B,
TMPRSS4, TNFRSF10B, TNFRSF21, TNFSF15, TNPO1, TNRC6B, TPM3, TPM4, TRIM27, TRIP4, TSG101, TSPAN14, TTC28, TXNRD1, TYW1B, UBAP2L, UBE2H, UBE3D, UNC93B1, UPF2, USP34, USP40, USP53, USP54, USP6NL,
USP8, VASP, VCAN, VOPP1, VPS35L, VPS54, WDR44, WWP1, XBP1, XRN2, YAF2, YARS1, YWHAZ, ZBTB20, ZDHHC21, ZFP14, ZKSCAN1, ZNF280D, ZNF346, ZNF609, ZNF638, ZNF644, ZRANB1, ZSWIM5, ZSWIM7

Down-regulated or lower (500):
AAGAB, AATF, ABCC1, ABL2, ABTB3, ACLY, ACTG1, ACTN1, ACTN4, ACTR2, ADGRG6, ADGRV1, AFAP1, AGR2, AHCTF1, AHCYL1, AHI1, AKAP13, AKAP9, AKR1B10, AKR1C2, AKR1C3, ALDH1A1, ALDH3A1, ANKRD27,
ANLN, ANP32A, ANXA1, ANXA2, ANXA4, AP2B1, AP2S1, ARFGEF2, ARHGAP11B, ARHGAP35, ARMCX5-GPRASP2, ASCC2, ASPHD1, ASPM, ATAD2, ATAD5, ATF7IP2, ATG3, ATG7, ATP5F1B, ATP6AP1, ATRN, ATRX, AUP1, AURKA,
B4GALT1, BABAM2, BAZ1A, BAZ1B, BCL2L1, BLOC1S1, BRCA1, BRI3BP, BRIP1, BTBD7, BUD23, BZW2, CA12, CALR, CALU, CAPNS1, CAPZB, CARS2, CASP8AP2, CCND1, CCNI, CD151, CD44, CDC27, CDC42BPB,
CDK12, CDK6, CDKAL1, CEACAM6, CELSR1, CENPB, CENPE, CENPF, CENPK, CENPP, CEP128, CEP192, CEP250, CHORDC1, CKAP5, CLASP2, CLINT1, CLIP1, CLTC, CLTCL1, CMIP, CMSS1, CNTLN, COTL1, COX8A,
CRADD, CRK, CSGALNACT1, CSNK2A2, CTSD, CYBA, DAG1, DAPK1, DBF4, DCBLD2, DCDC2, DCTN1, DDX10, DDX46, DENND1A, DENND5B, DHDDS, DHRS3, DIAPH3, DKC1, DNA2, DNAJC5, DOCK5, DSPP, DTYMK,
DYNC1H1, E2F3, ECPAS, EEIG1, EFNA5, EFR3B, EIF2AK1, EIF2AK2, EIF2S2, EIF4G1, EIF4G2, EIF5AL1, EML4, EMP2, ENO1, ENSA, EPB41L1, EPHA6, ERGIC1, ERICH1, ERO1A, FA2H, FADS2, FANCI, FAT1,
FBL, FBXL17, FDFT1, FGD6, FLNA, FNBP1, FOXK2, FSD1L, FTL, GABRB3, GALNT10, GALNT14, GALNT2, GAPDH, GCFC2, GCNT2, GJD3, GLIS3, GNPDA1, GPC6, GSTP1, H4C3, HACD3, HDGF, HDLBP,
HERC1, HERC4, HIBADH, HIPK3, HMBOX1, HMGXB4, HNF1B, HPCAL1, HPRT1, HSP90AA1, HSP90AB1, HSPD1, HSPH1, HYCC2, IGF2BP1, IGF2BP3, IKBIP, IL13RA1, IL6R, IMMP2L, ITGA3, JAK1, KARS1, KDELR1, KDM3B,
KHSRP, KIAA1958, KIF14, KIF5B, KMT2C, KNL1, KNTC1, KPNA2, KPNA6, KPNB1, KRCC1, KRT18, KRT7, KRT8, KRT81, KYNU, L2HGDH, LAMB1, LAMC1, LARGE1, LARP1, LASP1, LCLAT1, LDHB, LIMCH1,
LIN52, LMNA, LMTK2, LOC112694756, LPAR1, LRP6, LRRFIP2, LUC7L, MAP1B, MAP4, MAPKAP1, MARK3, MASTL, MBD5, MCM4, MCMBP, MED13L, MED27, MELK, MGST1, MKI67, MLEC, MLXIP, MMS22L, MPDU1,
MPG, MPHOSPH9, MPRIP, MPZL1, MRPL30, MRTFA, MRTFB, MSRB3, MTCL1, MTREX, MUSK, MYCBP2, MYLK, MYO10, MYO19, MYO1B, MYO1E, MYO9B, MYOF, NCOR1, NDUFB9, NFAT5, NFIB, NHS, NIPA1,
NIPBL, NLK, NPLOC4, NQO1, NRCAM, NRDE2, NRP1, NSD1, NSD2, NUCKS1, NUDCD3, NUP214, NUP62, OLA1, OSBPL8, OSGIN2, PARD3, PARD3B, PARPBP, PBX1, PBX3, PCDHGA5, PCNP, PCSK6, PDCD6IP,
PDE10A, PDE3A, PDE4D, PDE6D, PDIA4, PDLIM5, PFN1, PGRMC1, PHACTR4, PHIP, PHPT1, PHTF2, PIAS1, PKM, PLCH1, PLEC, PLIN3, PLP2, PMEPA1, POLA1, POLR2L, POM121, POTEF, PPP1R12A, PRDX1,
PRKCA, PRKDC, PROC, PROCR, PRR11, PRRC2C, PSIP1, PSMD14, PSMD2, PTBP3, PTGES2, PTPRA, PTPRS, R3HDM2, RAB10, RAB33B, RAB3GAP2, RABEP1, RABGAP1L, RAD51B, RAI1, RAN, RANBP2, RASA2, RASAL2,
RB1CC1, RBFOX3, RBL1, RBL2, RBM14-RBM4, RBM15, RBMX, RLF, RNF115, RNF216, ROBO1, ROCK2, RORA, RPL12, RPL35, RPL37, RPL37A, RPLP1, RPRD2, RPS12, RPS14, RPS17, RPS19, RPS29, RPS7,
RTN3, RTN4, RTTN, RUVBL2, S100A10, S100A6, SBF2, SCAPER, SCD, SEC11A, SEC13, SEPTIN6, SEPTIN9, SERPINE1, SET, SF3B3, SHANK2, SIPA1L3, SKAP2, SLC12A2, SLC15A4, SLC35F3, SLC39A11, SLC7A5, SLCO3A1,
SLIT3, SLX4IP, SMAD3, SMC3, SMC4, SMC5, SMCHD1, SMIM44, SMYD3, SMYD4, SND1, SNRPA, SNX24, SNX29, SNX4, SNX5, SOAT1, SON, SPATS2, SPTAN1, SPTBN1, SRRM2, SSH2, STAT3, STIP1,
STK32B, STRN3, SUZ12, SWAP70, SYNE2, SYNGR2, TAF15, TAF3, TAGLN2, TAX1BP1, TBC1D14, TBCA, TBL1XR1, TCF20, TCF7L2, TCIRG1, THADA, TIMM50, TK1, TKT, TMED10, TMEM117, TMEM131, TMPO, TOP2A,
TOP3A, TPI1, TPM2, TPT1, TPX2, TRA2A, TRPM7, TTC17, TTL, TUBA1B, TUBB, TUBB4B, TUBGCP4, TUBGCP5, UBAP2, UBE2D2, UBE2D3, UBE2E1, UBE2K, UBE2M, UBE3C, UBL4A, UBN1, UGGT1, USP9X,
VIM, VMP1, VPS13B, VPS72, WDHD1, WNK1, WRN, WWC1, WWC2, WWOX, WWTR1, XPO1, XRCC5, XXYLT1, YTHDC2, YWHAB, ZCCHC7, ZEB1, ZFP36L1, ZFR, ZNF146, ZNF148, ZNRF3, ZRANB3, ZSWIM6

Gene set: A549 FASUDIL 10NM 72H
